Gene list: CPC014 PC3 24H-BRD-U29336476-10.0
Species: Homo sapiens
Database: Enrichr library LINCS L1000 Chem Pert
Set type: genes differentially expressed after treatment with a drug or compound
Resource: https://clue.io/

Up-regulated or higher (125):
TMEM230, TAF1A, COPS7B, PMP22, DST, CCNA2, PKP3, ADGRE5, CYP4B1, CARTPT, CALD1, CDC14B, CSTF2, CNMD, CTAGE11P, APOE, CALU, RAD50, FAM174C, AKR1C2, IL16, C1QA, APPBP2, NCR3, DPM2,
MEIS3P1, ETV2, HEMK1, KDM6A, NOX4, B3GALT4, SYNRG, PMPCA, ST3GAL6, PDGFRA, SRCAP, AKR7A2, VPS26C, WSB1, C2CD2L, NEU2, CNOT6, MTF2, CCND1, GFPT1, CCND2, AP1S1, NBR1, ANGEL2, PPFIBP1,
ENPP1, COPS8, DPM3, HCG4B, SZRD1, ALOX5AP, KCNJ12, GRK6, SMC1A, CSAD, LOXL2, GBE1, TNK2, CDH17, BTF3P11, CFH, BHMT2, ENPEP, DSTNP2, NR0B1, PMEPA1, BNC2, NEUROG3, TCP11L1, HTR5A,
EI24, NPBWR2, PNP, NABP1, THAP12, PNLIPRP2, OAT, NR2F6, LAP3, APMAP, DNMT3L, BCL7C, AK2, ELP4, C1orf116, PRG4, HIGD2A, PTN, EPS8, APBB2, ERBB2, KRT10, MRM1, DYRK2, ITGB3,
VAV3, APOC1, BAX, NPM1, MAP2K2, CAPN10, IFT122, ARHGEF3, LEPR, GHR, ODR4, PBX1, RARB, CD4, TRAPPC3, NFKBIA, HAUS5, AURKA, HUS1, ATP6V0A2, PSMG1, HIGD1B, RPAIN, HLA-DRA, CYP39A1

Down-regulated or lower (115):
ACSBG1, ACTB, ADCY1, ADCY2, ADGRB3, ADGRE3, ALMS1, AMH, ANKHD1, ANKLE2, ANKRD27, ANXA2, ARHGEF40, ARIH2, ARMC8, ARMC9, ARRB2, ARSB, ASB1, ASNS, ASS1, ASXL1, ATF1, ATP6V1D, ATP9A,
ATRX, AURKA, BAD, BCKDK, BMP1, C2CD2, CACNB1, CACNG1, CASP3, CCDC15, CCL5, CD47, CD84, CD86, CDC14A, CDH18, CDKL5, CEP135, CES3, CETP, CHAT, CIITA, CLDN7, CLDN9, CLEC7A,
COBLL1, CRISP3, CROCC, DAXX, DBN1, DEGS1, DENR, DNASE2, DPP6, DUSP3, EED, EIF2AK1, EIF4G1, ELF5, EPRS1, FERMT2, FGFR2, FTSJ1, FUBP1, GAPDH, GIP, GK, GMIP, GNAS, GNPDA1,
GPX7, GRK3, GTF2A1, GTF2H4, GTPBP4, GUCY1A2, HAMP, HNRNPH3, HOXA5, HROB, IKBKB, IKBKE, JMJD6, KYAT3, LAGE3, MACF1, MICALL1, MTCL1, MVB12B, MYBL2, MYL9, NELFB, NTRK2, OXCT1, PCM1,
PRR15L, PSME2, PTPRC, RAB21, RPL39L, RPN1, RUVBL1, STAT5B, TFDP1, TIMM17B, TMEM242, TMEM267, TOX4, UBE3B, ZC2HC1C
